# Genistein-375 mg/kg in Corn Oil-Rat-Liver-1d

Organism: Rattus norvegicus
Source: Enrichr library DrugMatrix
Set type: genes differentially expressed in rat or human cells and tissues after a compound
Resource: https://ntp.niehs.nih.gov/drugmatrix/

Up-regulated or higher (305):
Aadac, Abcb11, Acadl, Acads, Acadvl, Acp2, Acy1, Adi1, Adora1, Adss2, Adtrp, Auh, Agxt2, Aif1, Aifm1, Akr1a1, Akr1c3, Akr7a3, Alad, Ap2m1, Apcs, Apoa1, Apoa2, Apoe, Apoo,
ARD1, Arg1, Arl8b, As3mt, Atp5mf, Atp5pb, Atp5po, Avpr1a, Bckdhb, Bmp1, Bri3, Bud31, Bzw1, C18h18orf32, C1qbp, C8b, Calm2, Carhsp1, Cars1, Ccdc126, Ccdc80, Cd14, Cd302, Cdc42, Cdh1,
Cdo1, Cela1, Ces1c, CES5, Chmp5, Churc1, Cib1, Cisd1, Clk3, Clpx, Cmc1, Copb2, Cox19, Cox7a2l, Cr1l, Crem, Cstb, Ctsl, Cuta, Cxcl1, Cyb5a, Cycs, Cyp1a2, Cyp2a2, Cyp2c22,
Cyp2c6, Cyp2f4, Cyp3a18, Cyp4f6, Dctpp1, Dnajc15, Uox, Dpp4, Dpyd, Dpys, Dram2, Dus1l, Dynll1, Echdc2, Eef1b2, Eif2s1, Eif2s2, Eif3h, Eif4ebp1, Emc3, Enpep, Ephx1, Ephx2, F10, Fam98a,
Fbxo9, Fbxw5, Fcgrt, Fkbp11, Fkbp1a, Foxa2, Fth1, Gadd45gip1, Gbe1, Gc, Gchfr, Gjb1, Gk, Glyatl2, Gne, Gnmt, Grpel1, Gspt1, Gsta3, Gstp1, Gstt3, Guk1, Haao, Hacd2, Havcr1,
Hmgn1, Hprt1, Hsbp1, Hsd17b6, HSD3B, Hspa8, Hspe1, Immt, Insig2, Ipo7, Isyna1, Itih3, Itpa, Ivd, Pnp, Klkb1, Kynu, Lamtor2, LOC685548, Ltap1, Luc7l2, Lyve1, Macrod1, Marchf6, Mat1a,
Mbl1, Med25, Mgmt, Mgst1, Micos10, Mif, Mmp14, Mpnd, Mrfap1, Mrpl17, Mrpl41, Mrpl53, Mrps12, Mrps35, Mrps7, Mst1, Mtarc2, Myd88, Naxd, Naxe, Ndufa10l1, Ndufa3, Ndufa5, Ndufb11, Ndufb5,
Ndufb8, Ndufs2, Nedd4, Nedd8, Ninj1, Nipsnap1, Nme2, Nnt, Nqo1, Nrbp2, Nrep, Nsa2, Nudt21, Orm1, Osbpl9, Osgin1, Otc, Pacc1, Pah, Park7, Pdia3, Pdlim1, Pemt, Pfdn1, Pfkfb1,
Pgam1, Pgcka1, Pkp2, Pmpca, Pnrc1, Pnrc2, Polg2, Polr2f, Polr2g, Pon1, Ppa1, Ppie, Prdx4, Prelid1, Psma6, Psmb2, Psmb3, Psme1, Ptgr1, Pttg1ip, Rab11a, Rab29, Rack1, Ran, Rbm25l1,
Rbm8a, Rdh11, Reep6, Reln, RGD1564906, Rnf10, Rnf128, Rnf130, Rpl10a, Rpl21, Rpl32, Rps10, Rps19, Rps20, Rps5, Rps6, Rps8, Rpsa, Rsl1d1, Sdc2, Sdcbp, Sdf2l1, Sds, Sec11a, Sec11c,
Selenow, Shfl, Shmt2, Slc22a1, Slc22a7, Slc25a33, Slc40a1, Snrpel1, Snx3, Sod1, Sod2, Sparc, Spcs3, Spp2, Srsf11, St3gal6, Sub1, Sult1a1, Sult1b1, SULT1C1, Sult1e1, Tacr1, Tbca, Timm23, Timm8a1,
Tmed9, Tmem223, Tmem50a, Tnfrsf9, Tram1, Trap1, Tuba1b, Tubb4b, Txn1, Uba2, Ube2b, Ubl3, Ubqln1, Ugdh, Ugp2, Ugt2b15, Unc50, Uqcrh, Urod, Use1, Vdac3, Vmp1, Vps25, Vps29, Vtn,
Washc3, Wfdc2, Xirp1, Yipf1, Zfp36l1

Down-regulated or lower (295):
A2m, Abcc2, Abhd14b, Abi1, Acaa2, Acadm, Acly, Acox1, Acsl1, Acss2, Acta2, Adh1c, Adhfe1, Adipor2, Adora3, Agpat2, Ahcy, Akr1c14, Alb, Alcam, Aldh3a2, Amacr, Ang, Anpep, Apoa5,
Apoc1, Asic3, Tat, Atp5f1a, Atp5mc1, Atp5mc3, Atp6v1c1, Azgp1, Baat, Banf1, Btf3, C1qb, C1qc, C1s, C3, C4bpa, C4bpb, C9, Ca3, Canx, Capn15, Cavin3, Cbs, Ccl6, Cd36,
Cd74, Cdh17, Cdv3l1, Cebpa, Cfi, Chst10, Cideb, Clcn1, Cldn3, Cmbl, Comt, Cope, Copz1, Cox7b, Cp, Cpb2, Cpne3, Cpt1a, Crat, Creg1, Crot, Csad, Cth, Ctsc, Cxcl12,
Cxxc5, Cyp2e1, Cyp3a23-3a1, Cyp51, Cyp7a1, Dapk1, Ddc, Ddx24, Ddx6, Depp1, Dgat2, Dhtkd1, Dmgdh, Dnajc3, Dnpep, Dusp2, Ebp, Echs1, Eci3, Eef2, Ehhadh, Eif5, Esd, F5, Faap24,
Fabp1, Fabp7, Fads1, Fads2, Fah, Fahd2a, Fasn, Fdft1, Fetub, Fgb, Fmo5, Furin, Fyttd1, G6pc1, Gamt, Gda, Ghdc, Gldc, Glod5, Gls2, Glul, Grhpr, Gsta2, Hacl1, Hadh,
Hadhb, Hal, Hao2, Herpud1, Hibadh, Hmga2, Hmgcr, Hmgcs1, Hoga1, Hp, Hpn, Hrg, Hsd17b12, Hsd17b2, Hspa5, Ibsp, Id2, Idi1, Inhbe, Itih4, Katnbl1, Kcna2, Kmt2b, Lage3, Lamp2,
Larp4b, Lcat, Ldha, Lman1, LOC120101643, LOC120102456, LOC302085, Lrp1, Lrp6, Lss, Mag, Manf, Map2k5, Mbd3, Me1, Mgat3, Mmp2, Mpc1, Mrps5, Msmo1, Msrb1, Mtarc1, Mvd, Mvk, Mxd4,
Nit2, Nlgn2, Nptxr, Nr1h3, Nsdhl, Oaf, P4hb, Pabir1, Papss1, Pcbp1, Pccb, Pck1, Pcsk7, Pdia4, Pdia5, Pecr, Peli1, Perp, Pgap6, Pgk1, Pgrmc2, Phb2, Pigr, Pklr, Plg,
Plpp3, Pmvk, Popdc2, Prdx1, Prodh2, Prph, Psma1, Psmb4, Psmd2, Pts, Pxmp2, Rad23b, Rai14, Rarres2, Rdh16, RGD1561181, RGD1565157, RGD1565889, Rida, Rmnd5a, Rnase4, Rpl10, Rpl12, Rpl29, Rpl39,
Rpl6, Rps15, Rps17, Rrp7a, RT1-Da, Sc5d, Scn4a, Scp2, Sdhd, Sec22b, Sephs2, Serp1, Serpina11, Serpina3c, Serpina3m, Serpina3n, Serpind1, Serpini2, Sert1, Slc10a1, Slc19a2, Slc22a18, Slc25a25, Slc25a30, Slc27a2,
Slc2a2, Slc38a2, Slc7a9, Slco1a1, Slco2b1, Slpi, Smad5, Smpd1, Snw1, Srd5a1, Srrm2, Srsf5, Stac3, Stt3b, Suclg1, Sult2a1, Sumo3, Tars1, Tcp1, Tfrc, Tm4sf4, Tmbim6, Tmed7, Tmem14c, Tmem150a,
Tmem205, Tmem97, Tmub1, Tob2, Tpt1, Tsc22d1, Tsku, Tst, UGT1A6, Upb1, Uqcrc2, Urah, Uso1, Vdac2, Vkorc1, Vps51, Vrk3, Wbp1l, Ybx1, Znrf1
